Gene list: RIOK3 knockdown 96h A549
Species: Homo sapiens
Database: Enrichr library L1000 Kinase and GPCR Perturbations
Set type: genes differentially expressed after knockdown, knockout, mutation or overexpression of the named gene
Resource: https://clue.io/

Up-regulated or higher (300):
AAK1, ADAM20, ADAM22, ADARB2, ADCK2, ADCY9, ADGRB2, AGPAT4, AMBRA1, AMELX, AP3B2, APC, ARID4A, ARL4D, ASIP, ASMT, ATAT1, ATP10B, ATP5MC2, B3GNT4, B4GALNT1, BAZ2A, BCORL1, BSDC1, BTRC,
C3orf36, CASP10, CBX4, CCDC57, CCNT2, CDH8, CDK17, CDKL2, CDKL3, CEACAM4, CEMP1, CFAP70, CHRNA10, CHRNB3, CLEC16A, CLN8, CNGB1, CNOT4, CRYGD, CUL3, CUL7, CYP2U1, DCLK2, DDR1-DT, DDX49,
DELE1, DENND5B, DGCR6L, DLGAP1, DLGAP2, DNAH3, DNAJC28, DNAJC4, DOP1A, DTNA, DTX2P1-UPK3BP1-PMS2P11, EEA1, EFCAB6, ELSPBP1, EMX1, EPM2A, ERBIN, EXD3, EXOC7, FAM131B, FAM90A1, FAN1, FARS2, FBXL18, FLJ11292,
FLJ13224, FOXD2, FRS3, G6PC2, GAB1, GABRA3, GDNF, GEMIN8, GON4L, GP6, GPR135, GPR4, GPR50, GPR75, GPRASP3, GRIA4, GRK4, GRM5, HCG4, HCG9, HECW1, HERC2, HEYL, HOXC13, HOXD9,
HSD17B1, HTR7, ING2, INO80B, INSRR, INTS15, IQCE, IVD, KCNA10, KCNA4, KCNJ4, KCNJ5, KCTD17, KDM4A, KDM8, KIF1A, KLF17P1, KLHL21, KLHL35, KLHL4, L3MBTL1, LAMA1, LETM1, LIN37, LOC100130741,
LOC100134713, LOC283683, LOC441204, LOC647070, LOC729164, LOC79999, LPAL2, LY6G6E, MAGEB4, MAML3, MAN1A2, MAPK11, MBTPS1, MCF2, MED14, METTL2B, MGAT3, MMP27, MON2, MRAS, MRM1, MRNIP, MSI1, MUM1, MYT1,
MZF1, NAB2, NCLN, NDUFAF4, NEK1, NEUROD6, NFIC, NHERF4, NKAIN1, NPR2, NR2C2, NR2F6, NR6A1, NUFIP1, OCLM, OR12D2, OR1F2P, OR2F1, OR2H1, OR7A10, OR7C1, OR7E19P, P2RX3, PCDH11X, PCDHA2,
PEX5L, PHAF1, PHF3, PI4KB, PIN1P1, PLAAT2, PMS2P4, PPP6R1, PRKAA2, PRKACG, PRX, PSG11, PVT1, PYGO1, RAB3GAP2, RAPSN, RECQL5, REL, RFX3, RFXANK, RGR, RGS6, RHO, RLBP1, RNF185,
RNF216, RPAP1, RPL23A, RPL37, RPL41, RPL9, RPS10, RPS18, RPS23, RPS24, RPS4X, RPS6KB1, S1PR2, SCRN3, SHC3, SHOX, SIK2, SLC18A3, SLC19A4P, SLC24A1, SLC25A30, SLC34A1, SLC38A10, SLC44A1, SLC4A5,
SLC6A5, SMARCA4, SMUG1, SNAPC4, SNX13, SOCS1, SOS2, SPACA1, SPAST, SPIN2A, SPOCK3, SUGP2, SUOX, SUPT7L, SYCP1, SYN3, SYT12, TAF4B, TAOK3, TBL1Y, TBX6, TCP10L, TEC, TGFBRAP1, THAP3,
THRA, TLL2, TLX2, TMEM144, TMEM212, TMEM238L, TMEM94, TMSB10, TMUB2, TNNI3K, TPT1, TRAPPC6A, TRPC7, TRPV5, TSFM, TSHZ2, TUBB7P, TUBGCP2, UBC, UNC5C, URB1, VPS13B, VPS53, WDTC1, WNT8B,
YEATS2, ZBED4, ZBTB22, ZBTB7A, ZCCHC14, ZFP64, ZHX3, ZIC4, ZNF135, ZNF174, ZNF175, ZNF184, ZNF235, ZNF280B, ZNF419, ZNF446, ZNF556, ZNF574, ZNF668, ZNF696, ZNF8, ZNF804A, ZNF821, ZNF839, ZSCAN12

Down-regulated or lower (300):
AAGAB, AARSD1, ABCB8, ABCC9, ADAM19, ADCY10, ADGRE3, ADGRG3, AGO4, AGTR2, AK1, AKTIP, AMELY, ANKRD2, ANKRD34C, AP1B1, ARHGEF11, ARMC8, ARNT, ART1, ART3, ATP6V0A2, AVPR2, BARX2, BCL2L11,
BET1L, BFSP2, BIRC5, BLK, BMP10, BRCA1, BUB1, C11orf16, CADM3, CADPS, CALM1, CALU, CATSPERG, CCDC85B, CCDC86, CCDC88C, CCNA2, CCNK, CD28, CD8B, CDC25C, CDCA3, CDK1, CDK11A, CENPA,
CERNA1, CGGBP1, CHCHD3, CHIA, CHRD, CHRNA4, CLDN14, CLEC4E, CMA1, CNTLN, COA1, COL19A1, COX6A2, CRADD, CRYBA1, CXCR1, DCAF1, DDX28, DEPDC1, DNMT3L, DUS2, DUS4L, EEF1AKMT2, EIF2B5, EIF5A2,
ENDOU, ESRRB, FAM114A2, FAM182B, FAM66D, FBXO4, FBXO40, FER1L4, FGD1, FGF23, FH, FOXA2, FOXB1, FPR1, GABRA6, GEMIN2, GFRA3, GH2, GJA5, GJA9, GLRA1, GNG13, GOSR1, GOSR2, GPR39,
GRB10, GRM1, GTSE1, GUCA1B, GYG1, H2AC15, H2BC11, H2BC3, H4C4, H4C6, H4C7, HIF3A, HLA-DRB6, HMGB1, HMGB3P1, HNF1B, HOXB8, HOXD12, HSPA14, HTR1D, HTR6, HTR7P1, HUWE1, IFNB1, IFT122,
IFT56, IL11, IL1RN, INCENP, ITGB1, JPH2, JPT2, KCNC4, KCNK7, KIAA1661, KIF1C, KIF4A, KLK15, KMT2D, KRT32, KRT35, KRT36, KRT81, KRT84, KRTAP1-3, KRTAP2-4, KRTAP4-7, KRTAP9-9, LBR, LBX1,
LIG3, LIMD1, LINC00312, LLPH, LOXL2, LRRFIP2, MAK, MAP3K9, MAPKAP1, MBTPS2, MC3R, MCHR1, MED8, MEGF6, MFAP3, MLL4, MOGAT2, MTHFR, MUSK, MYCBP, MYF6, MYH13, MYL3, N4BP2L2-IT2, NCAPH2,
NCBP1, NCR1, NEK2, NEUROG3, NIF3L1, NIN, NKX2-8, NLRP1, NOL10, NRF1, NRP1, NRP2, NSUN7, NUDC, NUP188, NUP88, OPRD1, OR10C1, OR7A17, OSGIN2, PADI1, PAPOLB, PBRM1, PCNA, PDE6G,
PFKFB4, PFN1, PGAM1, PHF2, PHF7, PHF8, PIK3R4, PKD2L1, PKMYT1, PLD2, PLEKHH3, PLK4, PNLIPRP2, POU3F4, PPIAL4A, PPP1R3A, PPP2R1B, PPP2R5A, PREX2, PRKN, PSMB6, PSMC2, PSMD1, PSMD13, PSMD4,
PTPRJ, PTTG3P, PVR, PYY, RAD51B, RASGRF1, RASSF7, RBBP9, RBMXL2, RCAN3, REM1, RGS11, RHBDD3, RNASEH1, RPL10, RPL32, RPS12, RPSA, RRM1, RTCB, S100A3, SCGB1D1, SEPTIN7, SLC16A8, SLC25A40,
SLN, SMCHD1, SNRNP40, SNTB2, SNW1, SORBS1, SOX14, SPTLC1, SQSTM1, SRSF1, SSTR1, STAG1, SUV39H1, TAAR3P, TAF9B, TBX10, TCP10L3, TEF, THOC5, TKT, TLR1, TMPO, TNFRSF10C, TNFRSF1B, TNFRSF25,
TOP3A, TP53AIP1, TPI1, TPX2, TRA2B, TRAF2, TRD, TRDMT1, TRIM3, TRIP4, TSR2, TTC21B, TTK, TWF1, U2AF2, UBE2C, VWA7, XPO4, XRCC6, YWHAH, ZBTB7C, ZCCHC4, ZFY, ZNF143, ZNF484
